Gene list: Determine Acquired Egfr Tki GSE121634 1
Species: Homo sapiens
Database: Enrichr library RNAseq Automatic GEO Signatures Human
Study: GSE121634
Set type: genes differentially expressed between conditions of a GEO RNA-seq study

Up-regulated or higher (250):
KLC4 MTCL1 NCK2 RUNDC3B GPR137 ULK1 LRCH3 GSDME MAVS CTSD ZCCHC3 NMT2 TMEM230 NACC2 RP4-583P15.15 ITSN1 KATNAL1 DNASE1 FGF2 IKBIP SUFU MACF1 RAPGEF1 P3H2 TNS3
CLCN6 NFKBIL1 POMT2 ARL4C VAT1 SLC66A1 ARHGEF40 TIMP2 IFT140 BASP1 CRIM1 LOXL2 NXF1 PLEKHA2 BAG1 SPSB1 DENND5A ST3GAL2 INPP5E HMGN4 SEC31B AGPAT4 TMSB15B CCDC50 FBLIM1
HECW1 SH2B3 RNF8 PRXL2A TPM1 RHOBTB1 MYLK ZNF174 KLHDC8B ST3GAL3 DAPK3 LIX1L GPSM1 GNB1 LGALS1 SPOCK1 MOSPD1 ABHD12 NINL PTPN14 DUSP1 MMP24 WDR81 CPPED1 LL0XNC01-116E7.1
FSCN1 NDUFAF5 RASA3 EPB41L2 NR2F2 LRRC41 AMOTL2 RP11-722G7.1 MTCL2 FLNA CARD10 CAVIN1 CD99L2 ZCCHC18 CAVIN4 MICA BRD3OS FAM171A1 GOLGA2P7 STX2 CENPB TRIM8 SYDE1 ACSM5 S100A3
STARD13 TMEM44 ANKRD13D SIRPA CYB5R3 UBOX5 JUND SPART CEP19 POMT1 CUEDC2 SYNM DNM1 DYNLRB1 RAB9A MAFG KIF3C P3H1 MTSS2 EVC AKT3 PCNX4 CCN1 ZNF337 CMTR1
HERC2P2 ILRUN TIAM2 CSNK2A1 NCS1 KRT80 SPPL2B PLCD3 IFT172 CDKN1C BTN2A1 NEXN PTPRS CNPY4 ENG CD70 ZEB2 TBC1D13 SPNS1 NAA60 ARHGAP23 SPIN1 TUBA1A MSANTD3-TMEFF1 ACTR1A
MXRA7 EIF5A2 HERC2P9 LL0XNC01-240C2.1 GFOD3P GADD45B EMP3 ZSCAN18 DXO PLCB4 WHAMMP3 CDH2 ACBD7 RTL8C APBA2 PHETA1 SIN3B HLX DYSF POGLUT2 VIM FAM13B H2BW2 ZMIZ1 VCL
GNG12 FGFR1 PLCG1 ZNF318 EFHC1 BTBD19 OGFR FLNC AP1M1 E2F3 SCNN1D RAB9B STARD9 CYLD RBM24 MATN2 LA16C-60H5.7 PHLDB1 CCDC146 PAPPA LRP12 WASHC2A CAP2 TSNAXIP1 TNPO2
PPP1R18 RNF182 BTN2A3P FKBP1A AC108463.2 NEK6 KIF13A GPATCH3 ZFTA ST6GALNAC6 KIFC3 CMTM3 NAPB UGCG ARMC9 APBB2 HOGA1 EPHA2 ARFGAP1 PKIG DMRTA1 SMAD7 RBM6 AP5S1 SOX12
ANKS3 RRAGC DIDO1 DLC1 DNAAF9 PLK3 RANBP9 MCAM PAX6 MMP24OS UCKL1 MEGF6 MEX3B ADGRE5 WASHC2C BICC1 PI4K2A CPEB1 DSTYK MSRB3 BAG6 AXL SLC35E2B F2R GAS2L1

Down-regulated or lower (250):
ABCA12, AC093162.5, AC234582.1, AC234582.2, ACOX2, ACP3, ACP6, ADGRF1, AGR2, ALDH3B2, ALOX5, ANKRD22, ANKRD36C, AOC1, AP1M2, ARHGAP8, ARHGDIB, ARHGEF38, ATG9B, ATP10B, ATP1A1, ATP2C2, AZGP1, B3GNT6, B4GALNT3,
BARX2, BCAS1, BICDL2, BMP3, BSPRY, C1orf116, C1orf210, C4orf17, C9orf152, CADPS2, CAPN8, CBLC, CD46, CDC42BPG, CDC50B, CDH3, CDS1, CEACAM5, CEACAM6, CHMP4BP1, CHST6, CLDN7, CNTN1, COL17A1, CORO2A,
CPD, CPHL1P, CR2, CRABP2, CXCL16, CYP2J2, DAPP1, DIAPH1, DMBX1, DPYD, DTX4, EAF2, EFCAB11, EGR1, EHF, ELL3, ENPP3, ENPP5, EPHA1, EPN3, EPRS1, ERO1A, ERP27, ESRP1, F11R,
F5, FAAH2, FAM13A, FAM177B, FAM20A, FCRLB, FGFBP1, FUT1, FUT2, FXYD3, GALNT12, GALNT3, GALNT6, GJB3, GLS2, GNPNAT1, GPD2, GPR87, GRHL1, GRHL2, HABP2, HSH2D, IDO1, ILDR1, IQANK1,
IRF6, ITGA2, ITGB2, ITGB6, KCNK1, KCNK2, KCNK5, KCNQ3, KDF1, KIAA0040, KISS1R, KIT, KLF8, KLHL2, KRT16P2, KRT16P3, KRTCAP3, LAMC2, LARGE2, LCP1, LEMD1, LNX1, LRG1, LRRC31, LY75,
LY75-CD302, LYN, MACC1, MAL2, MAPK13, MARVELD2, MARVELD3, MBNL3, MDFI, MPP7, MPZL2, MREG, MROH6, MST1R, MTHFD2, MUC1, MUC20, MUC20P1, MUC5B, MXD1, MYB, MYO5B, NAALADL2, NAPSA, NCF4,
NCMAP, NCOA7, NDNF, NECTIN4, NKX1-2, NMNAT2, NOTCH3, NUS1P2, OVOL1, OVOL2, PARM1, PCYOX1L, PDX1, PGCKA1, PIGR, PIK3R3, PLA2G4F, PLCB2, PLEKHG6, POF1B, POU2F3, PROM2, PRR15L, PRRG2, PRRG4,
PRSS8, PSPH, PTAFR, PTBP1P, PTGS2, PTK2B, PUDP, RAB19, RAB25, RASSF5, RBBP8NL, RHOV, RNF43, RP1, RP11-486B10.4, RPS6KA6, S100A14, S100P, SACK1A, SACK1F, SCEL, SCIN, SCNN1A, SDC1, SDR16C5,
SERPINB5, SFTPA2, SH3BGRL2, SH3YL1, SIDT1, SLC26A9, SLC28A3, SLC39A11, SLC60A1, SLFN5, SLPI, SMIM31, SOX2, SPDEF, SPINK1, SPINK5, SPTSSA, SRD5A3, ST14, ST6GALNAC1, ST8SIA4, STEAP1, STEAP2, STRA6, STS,
STX19, SYK, SYNE4, SYTL3, TC2N, TCN1, TIAM1, TMC5, TMEM105, TMEM125, TMEM45B, TMEM87B, TMPRSS13, TMPRSS4, TNFAIP8, TP63, TSPAN1, TSPAN13, TSPAN15, TSPAN8, TTC39B, TUBBP5, UNC93A, WFDC2, XDH
